Organism: Homo sapiens
Source: Harmonizome dataset LINCS L1000 CMAP Chemical Perturbation Consensus Signatures
Set type: small molecule perturbation
Association: gene-small molecule associations by differential expression of gene following small molecule perturbation
Measurement: gene expression by L1000 assay

Increased expression (1):
- PCK2 (phosphoenolpyruvate carboxykinase 2, mitochondrial)

Gene set: rhodomyrtoxin-b
